Gene list: CSNK1G2 knockdown 96h MCF7
Species: Homo sapiens
Database: Enrichr library L1000 Kinase and GPCR Perturbations
Set type: genes differentially expressed after knockdown, knockout, mutation or overexpression of the named gene
Resource: https://clue.io/

Up-regulated or higher (300):
ACKR2, ADAM30, ADAMTS7, ADAMTSL2, ADARB2, ADGRB2, ADGRE3, AFAP1, AGAP2, AHI1, ALPK3, ALX3, ANGPTL2, AP3B2, AP5Z1, ARHGAP12, ARHGEF15, ARID5A, ATG10, ATOH1, ATP8B3, ATXN8OS, AVPR2, AZGP1, B3GALT1,
B3GALT4, BCL9, BPY2, C2CD3, C8orf44, CA10, CABP5, CACNA2D3, CALML4, CAMKV, CAMP, CAMTA2, CASD1, CATSPERG, CDADC1, CFAP46, CFAP74, CFLAR, CHRNA6, CHST5, CIITA, CLDN18, CLK3, CLXN, COG2,
CROCC, CRTAC1, CRYBG2, CRYZ, CUEDC1, CXCR2, CYP11B2, DCUN1D4, DENND1C, DHDDS, DIAPH2-AS1, DIO3, DNAAF1, DNAAF8, DNAH2, DNAI4, DNMT3A, DOP1A, DSCR4, EDA, EFHC2, EFR3B, ELOVL5, ENTREP2, EPS15L1,
ESR2, EZH1, FAIM, FAM174B, FN3K, FNDC8, FSCN2, G6PC2, GABBR1, GABRA6, GBX1, GHRHR, GKN1, GLP2R, GNA11, GNAL, GOLGA8G, GP6, GPR3, GPX5, GRIN2C, GRK2, GRM4, H2AC15, H4C7,
HAND2, HBE1, HCG4B, HDC, HECW1, HERC2P3, HHIPL2, HRH3, HS6ST1, HUNK, IDUA, IFNA10, IFNA16, IFNA21, IFNA7, IKZF3, IL1RAPL2, INE1, IQSEC2, KCNA2, KCNB1, KCNB2, KCND3, KCNIP2, KCNK3,
KCNS1, KIAA0509, KIR2DL1, KIR2DL3, KIR3DX1, KLHDC2, KLRG1, L3MBTL1, LAMA4, LBX1, LCOR, LHCGR, LINC00474, LINC01558, LINC01711, LINC02249, LIPE, LMAN1L, LOC100505870, LOC400084, LOC647070, LOXL2, LRTM1, MAML3, MAP3K14,
MAP3K3, MAPK10, MAPK11, MAPT, MAST2, MAST3, MC5R, MCCC1, MDFIC, MECP2, MIP, MMP27, MMP28, MNAT1, MOB3B, MOCS1, MPL, MTMR10, MTNR1B, MTOR, MUS81, MUSK, MYCNOS, MYO3A, MYOZ3,
MYT1, MZF1, NAA40, NALF2, NCKIPSD, NCOR1, NDUFA5, NEUROG2, NIPSNAP3B, NNAT, NOTCH1, NOX3, NPAS2, NSD3, NSUN5P1, OR7C2, OR7E19P, PACC1, PADI4, PAX3, PAX7, PCDH17, PCDHA5, PCDHB17P, PCDHGA1,
PDC, PDCD6, PDE1B, PDE4C, PDHB, PEX19, PFDN2, PKNOX2, PLAC1, PLXNB3, PPBPP2, PPP4R4, PPWD1, PRDM14, PRDM9, PROP1, PROZ, PRY, PTPRG, PVT1, RAB9A, RASSF9, RBMS3, RBP4, RBPJL,
RGL2, RING1, RNF186, ROGDI, ROR2, RPL10, RPL18, RPS9, RRAGB, RXRB, S100A1, SCAND2P, SCMH1, SEC16A, SENP6, SLC25A16, SLC26A3, SLC2A4, SLC4A5, SMIM7, SOX2, SPTB, SPTBN5, SSTR3, ST8SIA2,
ST8SIA3, STXBP5L, SUPT7L, SYNJ2BP, SYT12, TAS2R1, TBCA, TBR1, TBX5, TCEA1, TDRD3, THRA, TMEM143, TNK2, TPO, TRIM45, TRIM48, TRPM8, TSC2, TSNAXIP1, TSPY1, TTC38, TUB, TULP2, UBR2,
UBXN7, UFSP2, UGGT2, USH2A, UTS2, VENTXP1, VPS45, WDR70, WIZ, XYLB, YEATS2, ZFP36, ZFTA, ZNF235, ZNF268, ZNF287, ZNF33B, ZNF395, ZNF423, ZNF460, ZNF586, ZNF609, ZNF76, ZNF771, ZSCAN9

Down-regulated or lower (300):
ABCA7, ACAD10, ACBD3, ADAMTS8, ADI1, AKT1, ALOX12B, AMACR, AMBP, ANKLE2, ANKRD28, APBA3, APPL1, ARF1, ARF5, ARHGAP10, ARHGEF6, ARK2N, ARRB1, ASAH1, ASRGL1, ASTN2, ATP6V0B, ATP6V1G1, ATR,
AVL9, BLOC1S1, BRD8, CACNA1B, CACTIN, CACYBP, CBX2, CCKBR, CCND1, CDC20, CDC25A, CDK13, CDK4, CDKN2A-AS1, CEBPB, CEMP1, CEP55, CHD8, CINP, CLN8, CLTC, CNOT9, COLQ, COX11, CPEB3,
CPN1, CPT2, CREBZF, CSDE1, CTSF, CYB561D2, CYTH3, DCAF11, DDX28, DDX43, DEFB126, DENND2D, DPY19L1, DSG1, DSG2, DTYMK, EEF1AKMT2, EIF4G1, EN2, ENTPD2, ERBB3, ETNK1, EVA1B, EVPL, EXOSC4,
F12, F2, FAABTP, FIS1, FOXD2, FOXJ3, FSTL3, GALNT7, GCA, GGA2, GLB1, GLG1, GOLGA5, GPATCH1, GSPT1, GTF2E1, GTF3C5, HAAO, HDGF, HDLBP, HKDC1, HMGCS1, HNF1A, HNRNPC, HOXB1,
HOXB9, HOXC13, HOXD9, HS3ST1, ICAM1, IMPDH2, JADE1, JPT1, JPT2, KAT8, KCNK1, KCNK7, KDELR2, KDM1A, KIF1C, KPNA4, KRIT1, KRR1, L2HGDH, LARS2, LAT2, LBR, LIMD1, LPAR2, LRRC75B,
LYSET, MALT1, MAP2K3, MAP3K8, MAP6D1, MAPKAP1, MAPKAPK3, MCF2L-AS1, MCM2, MCM9, MCMBP, MEN1, METAP1, METTL13, MFSD12, MGA, MGAT2, MIF, MIS18A, MKNK1, MOB4, MOSPD2, MRPS14, MTHFR, MTMR4,
MTPAP, MVD, MVK, NCAM2, NDC1, NFKBIA, NME1, NOL11, NSA2, NSL1, NT5DC2, NUDT9, NUP153, NUP98, OPA3, OPRL1, OTUD4, PAK6, PARD6B, PDCD1, PDCD11, PEF1, PFAS, PHF10, PIK3R4,
PIN1, PIWIL2, PKP1, PLA2G3, PODXL2, POLR2D, POLR3F, POU3F3, PPID, PPP1R3D, PPP2R5C, PPP2R5D, PPRC1, PREB, PRKRA, PRPF38B, PRRG3, PSEN1, PSMD13, PTK6, PTPN1, RAB5A, RAD54L2, RAE1, RBM38,
RBM42, RC3H2, RDH14, RECQL4, REL, REXO2, RFXAP, RLIG1, RNASEH2B, RNF11, RPL8, RPN2, RPP30, RPP38, RPS2, RRP7A, RRP8, S100A3, S1PR2, SDAD1, SEC23B, SEPHS1, SEPTIN8, SF3B3, SH2D3C,
SH3GL1, SHH, SIAH2, SLC17A9, SLC18A1, SLC25A15, SLC35F6, SLC7A11, SLF2, SMC5, SMPX, SORBS3, SOWAHC, SPAG9, SPTLC1, SRF, SRM, SRSF1, SRSF6, SSR1, STK11, STMN1, STRN4, TAF1A, TAF5L,
TBC1D13, TBL1Y, TCERG1, TEDAR, TEX261, TLK1, TMEM186, TMEM50A, TMOD3, TMPRSS11D, TOM1, TOR1A, TP53, TPRA1, TRDMT1, TRPC4AP, TSLIG3A, TSPAN4, TSR1, TTC22, TTC4, TTF1, TUBB, TUBG1, UBAP1,
UBN1, UNC45A, USP7, USP9Y, UTP20, VDAC3, WAPL, WDR25, WDR4, WDR82, WFS1, WRAP53, YME1L1, YY1, ZBTB32, ZBTB6, ZFYVE21, ZNF142, ZNF174, ZNF234, ZNF451, ZNF668, ZNHIT2, ZSWIM1, ZZZ3
